Organism: Homo sapiens
Source: Harmonizome dataset Sci-Plex Drug Perturbation Signatures
Set type: drug perturbation
Association: gene-drug perturbation associations by differential expression of gene following drug perturbation
Measurement: gene expression by RNA-seq

Increased expression (500):
PRKCA, SLC25A37, ADGRV1, RAPGEF2, HBG1, HECTD4, MAP4K3, ATF7IP2, CLEC16A, SLC2A3, RPS6KC1, KDM6A, RHOBTB3, YES1, TBC1D5, AFG2A, ASH1L, FBXL13, IGF2BP3, SPAG9, MAN1A1, KIF2A, NUFIP2, ZMYND8, SRSF4,
PRKDC, BTBD7, ZEB2, JMJD1C, OSBPL9, MACO1, XPO1, USP6NL, PTH2R, INVS, SIK3, STIM1, FDPS, FRYL, CRKL, H2BC15, LRIF1, AKR1A1, IARS1, MED13L, COLGALT2, CDC14A, GAB2, FDFT1, SMG1,
HCFC1, ELOVL6, USP3, NFATC2IP, ADGRB3, ILRUN, UBAP2, ZNF106, TBCE, EIF4G1, GRB10, CEP170, GALNT5, KCNK1, KAT6A, CKAP5, SORT1, EIF3B, UBE2K, KCMF1, NUP214, WAPL, TENM1, CACUL1, TFR2,
STXBP5, IGF2BP2, FBXL20, TXNRD1, ALDH1A2, TNIK, TLN1, DDX46, ANTXR2, THOC2, NUP153, CCAR1, TCEA1, DNAH14, HYCC2, PICALM, NVL, UBE2H, ZNF609, ATG13, CENPF, RLF, TAOK3, LUC7L, ATP11C,
OSBPL8, DENR, LYPLA1, PLPP1, CORO1C, WASL, PDLIM5, KIAA0319L, POLR2B, ACLY, KIAA0586, MAP1B, EPB41, PPM1H, CPEB4, AFDN, EZR, PITPNA, N4BP1, KIF13A, TNPO3, WDR26, ABCC4, DHCR7, MAPK8,
HIVEP1, KEL, SCMH1, PSMD5, SLAIN2, ZFAND3, MMAB, MAPKAPK2, VTI1A, NCAPG2, RREB1, MBOAT2, SORCS1, MAU2, TNFAIP8, UBE3D, NAP1L1, RICTOR, SYNCRIP, STK24, RUFY1, PDPK1, TPM3, PLEC, UIMC1,
TULP3, CHD6, NUMB, SLCO2B1, COMT, NAA11, PPM1E, WAC, WWOX, THRAP3, CENPC, TFDP2, NFE2L2, YIPF4, NASP, RPN1, YIF1B, HMGCR, PFDN2, PDIA6, ATP1A4, SCAF8, DDX56, TCF12, ZC3H13,
ZNFX1, SFTPA2, REPS1, FLNA, CCT7, FLYWCH1, PCM1, SMG6, GDNF, NAA15, CLASRP, CCM2, SRPK2, FHIT, VPS13C, CNST, DCP1A, ATP5F1B, MIA3, DYNC1H1, SERPINB9, LRP5, MEIOB, GNB1, EIF3A,
CAB39, MARCHF3, TRIM27, INTS7, EIF3H, SELENOI, HYCC1, SMG7, YAF2, ZNF445, DIDO1, PIGL, MED15, CYBA, NUDT4, NPEPPS, UVRAG, PTPRH, HADHB, MARK3, AFG3L2, GCNT2, TPX2, SUPT16H, RPL35,
FARSA, DNAJC2, MYLIP, NGLY1, PCSK6, WDR44, KDM4B, FNBP4, TM7SF3, MGAT5, CAND1, CHSY1, ACSM3, ANAPC16, DDX39B, PDIA3, IGSF1, AP3M1, SMURF1, XPR1, PPP1R12B, ELL, CEP250, SNU13, RAB6A,
C2CD3, ANKRD26, SLC7A8, RUNX1, ATF6, POLK, POM121C, LRSAM1, TARS1, RNPEP, SOCS4, TFPI, SASH1, GID8, SERINC3, MYO18A, CFAP161, GNAI3, ANO6, HSP90B1, THRB, AHCTF1, KMT2D, KLHL8, KDM2B,
RPS14, RBM4, RNGTT, MTF2, PHF21A, RYBP, ARID2, UBA6, TM9SF4, RAB3GAP2, DHX33, TESC, EDARADD, ADD1, CBL, CHCHD3, OGFOD1, DMTF1, EYS, CDC25C, URI1, CLCN7, ATP5MC1, COPS2, YIPF5,
RNF115, ADAMTSL4, PLEKHA2, ITGA5, RCCD1, PEX10, PILRB, TMEM161A, SCN9A, FNDC3B, PKIB, ALG6, MORC2, TEC, RCOR3, BLVRB, FAR1, EIF2B3, FANCI, MAPK1, RAP1A, NEK7, SNX6, LRP6, SLC16A1,
PIBF1, SUCO, MYCBP2, CDK13, ARF3, USP21, RACK1, ZNF367, TAF15, SLC25A15, CREB3L2, DHX57, UBP1, ACSS2, ARG2, ZNF24, CNTRL, ZCCHC7, AP2S1, SRGAP2C, PTPN4, GNL3L, PARD3B, TMEM41B, NOL9,
MAPK6, NIPBL, RHEB, SECISBP2L, SAP130, EIPR1, RAB31, PPFIA1, TUSC3, QPRT, PRR12, GIPR, DNAJB6, CSDE1, SCG3, CMIP, ZBTB4, MBOAT7, MTMR1, ASCC3, RNF214, HOOK2, ZNF654, RPS2, COX6C,
TTC28, URM1, ATG2A, TMCO1, IFT122, TMX4, NCKAP1, EGF, BABAM2, SETD2, ZYG11A, PTPN11, ZFP64, DLGAP3, RAB10, TXNDC11, CYP20A1, ZNF586, GOSR1, CEP162, CNNM2, NIPAL3, PPIG, SEC11A, PKN2,
GEN1, HIBADH, PROC, VCP, FAM174B, DEGS1, LNX1, AGO3, SIL1, MMS19, CALN1, BCCIP, ZNF236, EPAS1, RBBP6, RCL1, SETDB2, CCDC142, FRMD3, SEM1, CHFR, WSB1, GTF2A2, RNF144A, UBE2L3,
CPEB1, TBK1, WDFY3, FUS, ATP5F1C, PPM1F, NSRP1, PAICS, KIAA1191, AGPAT2, YDJC, DNM1L, BLTP3B, SLC40A1, MON2, PKM, TANGO6, ZNF346, SMC6, LRCH3, STK4, CCT8, CSPP1, USP15, CELF1,
MKI67, CUL4B, GMPR, NEBL, TMEM223, ZNF431, MTHFR, SET, NSD1, OCIAD1, PHIP, PELP1, PACS1, PHACTR2, SEPTIN6, LEMD3, VPS35L, RESF1, CDC42, SNRPA, PRP4K, THUMPD2, TRPS1, IST1, GRB2,
LRP10, PHTF2, FAM76B, TMEM131L, M6PR, GLG1, TRIM66, GBE1, KIT, IGF2BP1, PDE6D, RARS1, ACD, ACIN1, NEB, SEC31A, RPS18, SSX3, CRTAC1, CHST11, RPL11, RAB22A, TYW1B, DGLUCY, NOCT

Decreased expression (500):
VCL, TLK1, CPED1, AK1, GAPDH, SLC38A1, SETD5, HIP1, ATP2B1, USP32, HSP90AA1, SRRM2, RC3H1, PTK2, RPS11, NCAM2, VMP1, EXOC4, SFPQ, NCOR1, EYA3, SETX, BCR, FAF1, MGA,
DNM2, UBR1, MDN1, EPC1, SLTM, SQSTM1, DST, ARID1B, AFF1, ACTN4, ZFPM2, RPL18, TANK, KRT8, ARL15, NFIA, CMSS1, TNRC6B, PTPN7, MLXIP, CCND3, EPRS1, HLCS, EVL, SFSWAP,
KLHDC10, CEP192, GPHN, UBR4, LRBA, GSE1, TPST2, AP2B1, RBL1, AIG1, ACAP2, ASAP1, COG5, MLLT10, MAP4, SMYD3, DGCR2, ST3GAL2, LONP2, RPL30, GTF2IRD1, ASPH, CNOT10, CERS6, P4HB,
RAP1B, FANCA, DNAJC5, NOP58, FAU, FNBP1, STAT3, DTNBP1, RPL32, SCAF11, FXR1, GYPE, CSE1L, MRPS27, QKI, HBG2, PIK3CB, PDXDC1, CLTC, BCOR, ENSA, GNAS, PHKB, PUS7, ACACA,
ANKRD28, RFX2, CTBP2, BICD1, BRI3BP, RAB27A, RFC2, TAF12, RPS3, MBD5, HACD3, CHD9, CCDC14, HSP90AB1, WASF2, LMTK2, MUSK, LNPK, SPTLC2, TJP1, TIAM2, RERE, EIF5B, TNPO2, LRRFIP2,
PIKFYVE, PPP2R5C, KIFC3, CENPE, POGZ, DFFA, KIAA0232, MAML2, ELOF1, ZFC3H1, CDK8, INO80, DIAPH3, TMEM209, PHF3, SLC30A5, TMEM43, XPO4, TBCA, EPS15, RBM6, CMBL, ACSL3, UFD1, HNRNPU,
RNF168, EXOC2, BCAS3, MYO3B, DDI2, AVL9, VRK1, DNMT1, SLC25A16, RFX3, GEMIN5, PLCB1, LDLR, PSMB2, CDCP1, C6orf89, KIF21A, HERC4, PPARGC1B, ZDHHC14, LRP12, CAPN2, RBPJ, SCAF4, MAP2K1,
RPS19, TUBB6, TMEM181, RPS7, UBAC2, TRPC4AP, MCAM, SF3A3, ESYT1, RPL8, HMGA1, PI4KA, CLASP1, CUL1, LOC112694756, HNRNPD, ELF2, ECSIT, PAFAH1B1, TRIM33, ZCCHC8, ANK3, GPHRA, DYNC2I1, FLNB,
CD58, GABRG3, KIF14, SPTBN1, NLRP1, USP48, DNA2, PDE8A, HSPB1, CCDC137, LRRC8B, AHI1, MRPL13, ANKRD11, ITFG2, DCTN5, PHLPP1, SUPT6H, SFXN1, PLD3, ARID3A, GON4L, ATRN, PTMA, NUDCD3,
MYB, NUDC, GMPS, WRN, SLC39A3, PHACTR4, MYO16, LAPTM5, SOX6, DHDDS, UPF3A, UBE2R2, TRMU, MTCL2, DPY19L3, KPNA1, CANX, CALU, STRN, CADM2, ADD3, EEF1D, ZNF292, MDH2, NCAPD2,
ATP11B, FCHSD2, PARG, HNRNPR, FBXO46, RAD51B, NOL11, PITRM1, MYL6, FBXO28, PLCL1, PRPF38B, SPATS2L, UNKL, RAI1, NPM1, SSR4, ANKRD17, TAF3, PELI1, ANKRD10, NCOA3, DIP2A, ZDHHC20, KMT2A,
PCSK7, TANC2, PABPC1, ASXL2, GPC6, TOP2A, ZNF804A, ZNF217, TLK2, PCDH9, ADGRE2, BCAT1, ACBD3, RPLP0, GATAD2B, UBR3, CCDC88A, POLR1A, RRBP1, HSF1, MFGE8, NUP155, EIF3E, MAST4, SLC25A1,
UBC, CBR4, BLTP3A, TMEM167A, TMEM87A, HSPA4L, VPS13B, SEH1L, CCDC12, UBE2D2, TXNIP, TGOLN2, SENP5, HDAC3, QSER1, H3-3B, NDUFAF6, BAG6, RHAG, EIF2S3, TRIM38, VKORC1L1, GOLGA4, CPPED1, ST3GAL3,
KPNB1, PTRH2, SYCP2, UTRN, LRRC8A, BRAF, BBX, QSOX1, MTFR1, RPL27, PRKCB, SLC19A1, CD44, SMC5, SFMBT2, PPHLN1, NMU, GSR, SHCBP1, RUVBL2, UBXN2A, CLASP2, GLUL, SMIM14, KRI1,
TMEM168, HMGCL, SCLT1, WDFY1, TRIM56, TADA3, APOLD1, PKNOX1, OXNAD1, SUMF1, MSI2, PTPRC, NFYC, NUP160, VRK2, FNDC3A, FBXO11, EARS2, KRT18, SNX3, WDHD1, HNRNPUL1, TTF2, TBC1D8, MDM2,
HDAC8, MIMS1, IPO9, PPIB, MRPS25, OPA3, RAB40C, STAMBP, SLC1A5, SUPT3H, RDX, GALNT10, TAOK1, TET1, NUP210, BRD4, MEIS2, DDOST, PRDX5, RNF38, KATNBL1, CDC73, ECM1, USP25, LMAN2,
RASSF3, LPCAT3, KIFAP3, ZNF277, ARID4B, ETV6, SPPL3, MCM10, BTF3L4, ARRB1, CENPK, MZF1, FAM135A, MYO6, SEPTIN11, CHID1, SERF2, NDUFA10, APOE, PUDP, ASCC2, ELP6, CDC45, N4BP2L2, NIBAN1,
TGFB1, ZNF83, YWHAZ, ZNF146, NR3C1, AGAP6, PNN, EGLN3, YLPM1, HERC2, ZXDC, SLF2, RNF114, ENO1, IL40, IDH3B, YIPF6, CNPY2, RPL38, AP2M1, PAXBP1, LARGE1, GTPBP10, HFM1, EPM2AIP1,
SSR1, ITGB3BP, UBE2O, TRPM4, SYNGAP1, UGDH, NSMAF, PIEZO1, RB1, MEF2A, RBMX, LBR, SYTL2, MOB1A, METTL16, IMMT, RCSD1, TSG101, TTC7B, KDM5A, GPATCH4, SEC22C, FANCD2, BCAT2, PTMS,
KCTD20, PEX26, DAND5, CWF19L2, SPRED2, SMARCA4, CARD8, DCTN2, SNAP29, HOXB3, CCDC32, ATF6B, SAE1, PGAP6, PCNX4, FMNL3, PLIN4, TRIM28, PPA2, RPL28, TBC1D23, GTF2E2, USP33, LUZP1, POLR2L

Gene set: K562_GSK J1_100nM_24h
GSK J1 100nM perturbation in K562 cell line at 24h timepoint (Sci-Plex)
